tanespimycin-5203
Homo sapiens, Harmonizome dataset CMAP Signatures of Differentially Expressed Genes for Small Molecules

Set type: small molecule perturbation
Association: gene-small molecule associations by differential expression of gene following small molecule perturbation
Measurement: gene expression by microarray

Increased expression (100):
ABHD3 ADCY7 ADM ALOXE3 BAG2 BBC3 BIN1 BLZF1 BST2 BTN2A2 CACYBP CASP7 CCNG2 CD6 CDH6 CHORDC1 CHRM3 CLCN6 CLU CRY2 CSRP2 CUL7 CXCR4 DAGLA DDIT4
DHRS2 DIO2 DIP2C DNAJA1 DNAJB1 DNAJB4 DNAJB5 EDRF1 EFNB3 EHD2 ERP44 FGF18 FGFR2 GEM GTF3C3 HERPUD1 HIKESHI HMOX1 HSPA1A HSPA4L HSPA5 HSPA6 HSPH1 IFT27 IRS2
JAG1 KLK6 LAT2 LRRC61 ME1 MED16 MICB MKNK2 MLLT11 N4BP2L2 NAP1L2 NBL1 NOX1 NPR3 P4HA2 PLA2G3 PMAIP1 PON3 PPP4R3B PRKD2 PRMT2 PRSS16 RABGGTB RCAN1 RFPL2
RGS2 RNASE4 SEL1L SERPINH1 SH3BGR SIGLEC5 SLC5A3 SLC7A11 SOCS6 SORBS1 SOX9 STYK1 TES TMEM97 TNFSF9 TSPYL4 ZEB1 ZNF10 ZNF155 ZNF165 ZNF222 ZNF227 ZNF235 ZNF329 ZNF862

Decreased expression (96):
- ACKR3 (atypical chemokine receptor 3)
- ADAM15 (ADAM metallopeptidase domain 15)
- ANKRD36 (ankyrin repeat domain 36)
- ANKRD36B (ankyrin repeat domain 36B)
- ANP32A-IT1 (ANP32A intronic transcript 1)
- AOPEP (aminopeptidase O (putative))
- ATAD5 (ATPase family AAA domain containing 5)
- BLM (BLM RecQ like helicase)
- C11orf68 (chromosome 11 open reading frame 68)
- C1orf35 (chromosome 1 open reading frame 35)
- CCNT1 (cyclin T1)
- CDK5 (cyclin dependent kinase 5)
- CLCN2 (chloride voltage-gated channel 2)
- CLDN9 (claudin 9)
- COA7 (cytochrome c oxidase assembly factor 7)
- CORO2A (coronin 2A)
- CYP1A1 (cytochrome P450 family 1 subfamily A member 1)
- DLEU1 (deleted in lymphocytic leukemia 1)
- DZANK1 (double zinc ribbon and ankyrin repeat domains 1)
- EEF2KMT (eukaryotic elongation factor 2 lysine methyltransferase)
- EGR3 (early growth response 3)
- ELP3 (elongator acetyltransferase complex subunit 3)
- ENTPD5 (ectonucleoside triphosphate diphosphohydrolase 5)
- ERCC4 (ERCC excision repair 4, endonuclease catalytic subunit)
- ERF (ETS2 repressor factor)
- FAN1 (FANCD2 and FANCI associated nuclease 1)
- FKBP5 (FKBP prolyl isomerase 5)
- GLS2 (glutaminase 2)
- GPR19 (G protein-coupled receptor 19)
- HLA-DRB1 (major histocompatibility complex, class II, DR beta 1)
- ID1 (inhibitor of DNA binding 1)
- IER2 (immediate early response 2)
- IL17RB (interleukin 17 receptor B)
- IRX5 (iroquois homeobox 5)
- JUNB (JunB proto-oncogene, AP-1 transcription factor subunit)
- KLF10 (KLF transcription factor 10)
- KLF11 (KLF transcription factor 11)
- LOC390998
- METTL8 (methyltransferase 8, tRNA N3-cytidine)
- MICALL2 (MICAL like 2)
- MMP9 (matrix metallopeptidase 9)
- MYC (MYC proto-oncogene, bHLH transcription factor)
- NFKBIA (NFKB inhibitor alpha)
- NRIP1 (nuclear receptor interacting protein 1)
- NUP42 (nucleoporin 42)
- NXT1 (nuclear transport factor 2 like export factor 1)
- OSGEPL1 (O-sialoglycoprotein endopeptidase like 1)
- P2RY2 (purinergic receptor P2Y2)
- PAGR1 (PAXIP1 associated glutamate rich protein 1)
- PALB2 (partner and localizer of BRCA2)
- PARD6A (par-6 family cell polarity regulator alpha)
- PCF11 (PCF11 cleavage and polyadenylation factor subunit)
- PMS1 (PMS1 homolog 1, mismatch repair system component)
- POLR1B (RNA polymerase I subunit B)
- POLR1E (RNA polymerase I subunit E)
- POLR3D (RNA polymerase III subunit D)
- PPRC1 (PPARG related coactivator 1)
- PRKCD (protein kinase C delta)
- PYCR3 (pyrroline-5-carboxylate reductase 3)
- RAB27B (RAB27B, member RAS oncogene family)
- RAB4B (RAB4B, member RAS oncogene family)
- RASSF1 (Ras association domain family member 1)
- RGS16 (regulator of G protein signaling 16)
- RHBDF2 (rhomboid 5 homolog 2)
- RIBC2 (RIB43A domain with coiled-coils 2)
- RIGI (RNA sensor RIG-I)
- RIPK1 (receptor interacting serine/threonine kinase 1)
- RPAP2 (RNA polymerase II associated protein 2)
- RPGR (retinitis pigmentosa GTPase regulator)
- RPP25 (ribonuclease P/MRP subunit p25)
- RRS1 (regulator of ribosome synthesis 1)
- SCO2 (synthesis of cytochrome C oxidase 2)
- SETMAR (SET and mariner transposase domain methyltransferase)
- SIX1 (SIX homeobox 1)
- SLC25A28 (solute carrier family 25 member 28)
- SLC27A3 (solute carrier family 27 member 3)
- SLC29A3 (solute carrier family 29 member 3)
- SLC68A1 (solute carrier family 68 member 1)
- SMAD7 (SMAD family member 7)
- SMU1 (SMU1 DNA replication regulator and spliceosomal factor)
- SOWAHC (sosondowah ankyrin repeat domain family member C)
- SPATA2L (spermatogenesis associated 2 like)
- SYTL2 (synaptotagmin like 2)
- TAF15 (TATA-box binding protein associated factor 15)
- TAF4B (TATA-box binding protein associated factor 4b)
- TIPIN (TIMELESS interacting protein)
- UAP1L1 (UDP-N-acetylglucosamine pyrophosphorylase 1 like 1)
- UBE2G2 (ubiquitin conjugating enzyme E2 G2)
- WDR4 (WDR4 tRNA N7-guanosine methyltransferase non-catalytic subunit)
- XRCC3 (X-ray repair cross complementing 3)
- ZBTB39 (zinc finger and BTB domain containing 39)
- ZBTB48 (zinc finger and BTB domain containing 48)
- ZNF124 (zinc finger protein 124)
- ZNF276 (zinc finger protein 276)
- ZNF573 (zinc finger protein 573)
- ZXDC (ZXD family zinc finger C)
